Cell-essential genes and growth restrictive genes in SUM159PT
Homo sapiens, BioGRID ORCS

Genes with a negative score are depleted upon KO and represent genes essential for proliferation.|Genes with a positive score are enriched upon KO and represent genes that are normally growth restrictive.

Cells: SUM159PT (Breast Cancer Cell Line)
Setup: Timecourse, 5 Passages
Phenotype: cell proliferation
Library: Liu Human CRISPR Knockout Library (CRISPRn H1 H2, H1/H2) (CRISPRn, knockout, Cas9)
Format: Pool, positive and negative selection
Genes scored: 18460
Analysis: MaGeCK
Hit criterion: Score.1 (Log10 (p-value)) <= -3.0 OR Score.1 (Log10 (p-value)) >= 3.0
Study: Shu S (2020), PMID 32416067

Hits (587):
PTEN, KIRREL1, PDHB, TAOK1, CSK, APOC3, RUNDC3A, ATG101, CDC42SE2, PLEKHA1, ATP2B1, ABTB2, RB1, MAP4K4, DDX4, TSPY8, NF2, CGNL1, LHFPL2, ACAD10, SH2B3, AMOTL2, KCTD9, TBC1D4, STARD3NL,
ARIH2, PLEKHH3, PGAM4, SMIM43, AMBRA1, DCUN1D1, ETS1, SCUBE3, MYSM1, FHL3, ADAM18, DNAJC19, RPL36, CEP350, INO80C, TRRAP, DDX1, DICER1, COG4, RPS11, NUP85, ARPC3, LARS1, ELOC, DDX55,
DHX9, XPO1, RNASEH1, TTI2, NCAPD3, RARS2, XRN2, ATP6V1H, POLD2, TAF1A, RPL35A, PSMG3, ZNHIT3, FZR1, THOC7, UBA3, CEBPZ, MAD1L1, PSMG2, BLM, PPIAL4E, SRPRA, TP53RK, VPS35, VPS16,
CTDNEP1, POLR3H, GTF2E2, DDX28, CHAMP1, BARD1, SLC39A7, TOP3A, SPCS2, CHTF18, UFL1, OR4F16, MTG1, NOC2L, TRMT10C, RPEL1, EIF3A, DDX11, SLC4A7, SYMPK, EIF1, GINS4, NDUFC1, PPCDC, KDSR,
SFXN4, POP4, TUBG1, MRPS14, NOP2, MRPL27, YJU2, NSMCE4A, AMD1, INCENP, IPO13, UBIAD1, MRPS30, UTP20, USP17L29, MRPL57, AHCY, MRPL51, ASCC3, SUPV3L1, PALB2, CENPL, TOPBP1, KREMEN2, SARS1,
NBN, LSG1, SLX4, DNAJC11, DHPS, RNASEH2A, FDXR, EIF3M, MRPL39, WDR12, DYNC1H1, TONSL, MDC1, EXOSC4, TRAPPC2L, TAF10, RNASEH2B, MBD3L4, TIMM10, UTP15, COPS6, LAS1L, KIF14, TUBB4B, SS18L2,
CHERP, UBE4B, MRPL42, ATP1B3, PISD, CCNQ, VHL, HARS1, POLR1H, HLCS, MRPL49, UHRF1, INTS1, CHORDC1, RNGTT, KMT2B, GEMIN6, NDUFAB1, RPP38, GABPB1, PCNA, DAD1, ALG11, HCCS, TBL3,
ALYREF, MTCH2, NCAPD2, NIPBL, DUX4, RIOK1, SREBF1, PUF60, CMPK1, SDHA, PKM, ENY2, RPL7, NOP9, PRKDC, UTP18, TUBB, YBX1, MYC, WDR77, ILF2, ATP6V1E1, ATRIP, RPL39, EMC1,
INTS9, POLA2, RPL3, RCC1L, USP7, HSP90B1, EDC4, NHP2, GMPPB, RPRD1B, UBA52, GOLGA6L22, SF3B4, BMS1, GEMIN7, PGGT1B, GTF3C4, MRPS25, MRPL10, NBAS, METAP2, TRAIP, NRBP1, SBDS, MRPL47,
MRPS16, AASDHPPT, EIF2S3, GMPS, MRPL53, MRPL3, FIS1, NOB1, UNC45A, KIF18A, DGCR8, GET1, PAK1IP1, SNUPN, CEP104, RTCB, YKT6, RTEL1, PTBP1, WDR73, FAU, EARS2, UBA2, EIF1AD, THAP11,
MRPS35, RNMT, TFB1M, FASN, CPSF4, NFATC2IP, MBTPS1, FARSB, METTL1, RPE, PGK1, AP1G1, IARS2, HNRNPU, RFT1, COG3, TYMS, MAGOH, NFS1, DDX59, NPM1, AAMP, MCM4, CMTR1, PUS7,
ATR, RPL7A, WARS2, CWF19L2, MRPS21, RPTOR, PAICS, SLC25A3, TOP1, POLG2, MAU2, NOL10, TBC1D3H, STT3A, PKMYT1, VPS13D, PWP1, RAD51C, CIAO3, NCAPH2, RFC2, GOLGA6L4, NUBP2, ATIC, DPH1,
LONP1, EIF4B, SLC7A5, ACTR2, REV3L, POLRMT, CPSF3, MYBL2, TSLIG1, FARS2, RECQL4, MESD, AURKAIP1, RPL37, FNTB, RPAP1, PABPN1, ITGAV, NLE1, NCKAP1, NELFCD, ABCE1, HUS1, NCAPG2, ORC5,
FDX2, MTHFD1, POLR2J2, ZBTB17, FANCM, POLR2E, ZNF574, TELO2, DHFR, EXOC4, SMC1A, DCTN6, MPDU1, UMPS, DCAF1, UTP23, TADA2B, TIMM9, POLR1B, WDR82, DPH5, GTF3C5, RAD51D, TIMM22, ADAT2,
WDR1, RNF8, PMPCA, TUFM, DDB1, NOLC1, FDPS, MAK16, YRDC, LAMTOR1, GPKOW, CENPA, DARS1, LAGE3, EXOSC7, PPAT, SACM1L, PPP4C, RNASEH2C, DNLZ, POP5, YARS1, PMVK, ZFX, SKIC8,
SOD1, MRPS7, DHRSX, TFAM, COX10, PRP4K, SRP72, ARPC2, PWP2, WDR3, NOL9, HIRA, RAD50, CSNK2B, PRMT5, BRAT1, DSCC1, NSMCE2, BCCIP, MCMBP, ALG2, MYH9, VRK1, VARS2, PRC1,
GTPBP4, XRCC6, CHD4, RPL38, NUP214, MRPL36, MRPL18, COA5, PTPN11, LETM1, IMP4, ZNHIT1, DPAGT1, MIPEP, RAD9A, IARS1, TAFAZZIN, EXOC1, KDM8, TFB2M, KATNB1, IRX2, GET3, PFAS, AFG2A,
HYOU1, MRPS5, COPS5, UPK3BL1, ADSL, SRBD1, VPS51, CDAN1, MRPS6, GFM1, MAD2L2, PRELID3B, KARS1, WDR24, GATB, ELP6, OXA1L, WDR62, NOP53, SAMM50, PPP2CA, PIK3C3, MRTO4, DR1, TRMT61A,
WDR55, HSPE1, MRPL28, CDIPT, WDR25, DENR, MRPS34, FTSJ3, EIF6, WDR74, NARS1, RPP40, ARPC4, TEN1, TLN1, LSM10, H2AX, CFL1, SDAD1, FARSA, RPS18, MRPL12, AIFM1, LSM3, PPP1R12A,
OPA1, FEN1, SRP54, CAP1, MCM5, ATP6V0D1, MFN2, DHX33, MVD, EMG1, CTU1, ARL2, RPP21, UQCRC1, PRMT1, HSD17B12, MBTPS2, FH, MRPL23, NAA25, HDAC3, MRPL41, MLST8, WASHC1, OXSM,
PDCD2, MRPL46, ARFRP1, VMP1, CTC1, WDR83, COPS4, TIPARP, ARF4, MARS2, PNPT1, EMC3, ELP1, LARS2, POLR1E, DHX30, FANCI, GGPS1, CTU2, SOD2, DCTN2, DOLK, MRPL34, VPS25, MRPS17,
MOCS3, CIAO1, HSPA8, TRIAP1, MRPS9, SMC5, SCD, MRPL13, XRCC2, MRPL37, RAD1, UBE2M, SARS2, TARS2, DCPS, CIP2A, TRMT6, OSGEP, NME6, PAXIP1, ATP6V0C, DNAJC9, HARS2, UROD, CSTF1,
TXNL4B, MRPL4, PGS1, GRWD1, HEMK2, DNAJA3, RPUSD4, METAP1, RPP25L, NELFB, POT1, HSD17B10, DNMT1, SNF8, LAMTOR2, HSCB, NSMCE3, MRPL38, PTPMT1, MRPS24, GART, AARS2, KTI12, POLG, MRPL15,
SCAP, TOMM40, TOMM70, GNB1L, YARS2, RAD51, ALG1, DOHH, XRCC3, NDOR1, ACTR8, OIP5
